torasemide-5476
Homo sapiens, Enrichr library Old CMAP

Set type: genes differentially expressed after treatment with a drug or compound
Resource: http://www.broadinstitute.org/cmap/

Up-regulated or higher (100):
- BTF3P11 (basic transcription factor 3 pseudogene 11)
- KDM4B (lysine demethylase 4B)
- TSHR (thyroid stimulating hormone receptor)
- NMBR (neuromedin B receptor)
- INPP5B (inositol polyphosphate-5-phosphatase B)
- KIFC3 (kinesin family member C3)
- ULBP1 (UL16 binding protein 1)
- ARHGEF11 (Rho guanine nucleotide exchange factor 11)
- ALPG (alkaline phosphatase, germ cell)
- ANGPTL2 (angiopoietin like 2)
- IKZF1 (IKAROS family zinc finger 1)
- IFIT1 (interferon induced protein with tetratricopeptide repeats 1)
- ARRB1 (arrestin beta 1)
- CCR7 (C-C motif chemokine receptor 7)
- HAP1 (huntingtin associated protein 1)
- PTPN21 (protein tyrosine phosphatase non-receptor type 21)
- TBX6 (T-box transcription factor 6)
- HLA-DQB1 (major histocompatibility complex, class II, DQ beta 1)
- BTD (biotinidase)
- RTEL1 (regulator of telomere elongation helicase 1)
- SLC34A2 (solute carrier family 34 member 2)
- LRRC61 (leucine rich repeat containing 61)
- TGFB2 (transforming growth factor beta 2)
- LYVE1 (lymphatic vessel endothelial hyaluronan receptor 1)
- MAP2K6 (mitogen-activated protein kinase kinase 6)
- SMURF1 (SMAD specific E3 ubiquitin protein ligase 1)
- MORN1 (MORN repeat containing 1)
- ATAD5 (ATPase family AAA domain containing 5)
- NPY (neuropeptide Y)
- TEX261 (testis expressed 261)
- CBLIF (cobalamin binding intrinsic factor)
- ASPSCR1 (ASPSCR1 tether for SLC2A4, UBX domain containing)
- ZER1 (zyg-11 related cell cycle regulator)
- QTGAL (queuosine-tRNA galactosyltransferase)
- VCAN (versican)
- AMACR (alpha-methylacyl-CoA racemase)
- CASP1 (caspase 1)
- MAP2K5 (mitogen-activated protein kinase kinase 5)
- DNAJA4 (DnaJ heat shock protein family (Hsp40) member A4)
- IGFBP5 (insulin like growth factor binding protein 5)
- RPS6KA2 (ribosomal protein S6 kinase A2)
- NSD2 (nuclear receptor binding SET domain protein 2)
- TECPR2 (tectonin beta-propeller repeat containing 2)
- FCER1G (Fc epsilon receptor Ig)
- SIRT3 (sirtuin 3)
- KRT6B (keratin 6B)
- BEX1 (brain expressed X-linked 1)
- ZC3H13 (zinc finger CCCH-type containing 13)
- LMO2 (LIM domain only 2)
- LINC00597 (long independently transcribed non-coding RNA 597)
- S100A8 (S100 calcium binding protein A8)
- IFT27 (intraflagellar transport 27)
- NEMP1 (nuclear envelope integral membrane protein 1)
- LOC100290557
- CSF1 (colony stimulating factor 1)
- CHRM5 (cholinergic receptor muscarinic 5)
- XAF1 (XIAP associated factor 1)
- BTN3A1 (butyrophilin subfamily 3 member A1)
- PRPS1L1 (phosphoribosyl pyrophosphate synthetase 1 like 1)
- CRTC1 (CREB regulated transcription coactivator 1)
- MTSS1 (MTSS I-BAR domain containing 1)
- SEC24D (SEC24 homolog D, COPII component)
- ALOX5 (arachidonate 5-lipoxygenase)
- TBX5 (T-box transcription factor 5)
- HCN4 (hyperpolarization activated cyclic nucleotide gated potassium channel 4)
- MLLT10 (MLLT10 histone lysine methyltransferase DOT1L cofactor)
- BLZF1 (basic leucine zipper nuclear factor 1)
- IGFALS (insulin like growth factor binding protein acid labile subunit)
- ZSWIM1 (zinc finger SWIM-type containing 1)
- FGF1 (fibroblast growth factor 1)
- LRP12 (LDL receptor related protein 12)
- TBX2 (T-box transcription factor 2)
- IGSF1 (immunoglobulin superfamily member 1)
- ZNF223 (zinc finger protein 223)
- GBP1 (guanylate binding protein 1)
- CACFD1 (calcium channel flower domain containing 1)
- SLC47A1 (solute carrier family 47 member 1)
- SMAD1 (SMAD family member 1)
- PRDM2 (PR/SET domain 2)
- IFI27 (interferon alpha inducible protein 27)
- PORCN (porcupine O-acyltransferase)
- HROB (homologous recombination factor with OB-fold)
- UNC93B1 (unc-93B1 regulator of TLR signaling)
- FGL1 (fibrinogen like 1)
- TCP10L (t-complex 10 like)
- NID1 (nidogen 1)
- SLC30A3 (solute carrier family 30 member 3)
- ADAM5 (ADAM metallopeptidase domain 5 (pseudogene))
- HTN1 (histatin 1)
- OR1D2 (olfactory receptor family 1 subfamily D member 2)
- IKBKB (inhibitor of nuclear factor kappa B kinase subunit beta)
- WDR76 (WD repeat domain 76)
- ELOA2 (elongin A2)
- CTNNA1 (catenin alpha 1)
- POFUT1 (protein O-fucosyltransferase 1)
- SLC23A2 (solute carrier family 23 member 2)
- GIMAP5 (GTPase, IMAP family member 5)
- ALDH7A1 (aldehyde dehydrogenase 7 family member A1)
- GUCY1B1 (guanylate cyclase 1 soluble subunit beta 1)
- SOX9 (SRY-box transcription factor 9)

Down-regulated or lower (100):
AFF4, AGPAT3, ALKBH4, ALPK1, APBB3, ARID3B, B3GNT4, BCL11B, CALCOCO1, CCNL2, CHCHD3, CLDN4, CLEC4E, CLK1, CTSC, CWC25, CYP1A1, DBNDD1, DSCAM, EDEM2, ENTPD5, F2R, FAM110B, FBRS, FBXO31,
FKBPL, GABRB2, GARRE1, GNG4, GRAMD4, GUCY1B2, H3C8, HPS4, IDI2-AS1, IFI6, IL17RA, INPP5E, IPPK, KLF2, KLF7, KYAT1, LAMA3, LAMB2, LCP1, LGALS3BP, LIN7B, LOC100272228, LRFN3, LRIG1, LRIG2,
LYPLA2P1, MAGI1, MANBA, MAP3K6, MKS1, MRM1, MYO1F, NKAIN1, NME6, NPFFR1, NPIPB15, PALS2, PHLPP1, PLEKHO1, POLR3D, PPAN, PPIP5K1, PPP6R1, PRAF2, REEP4, RPS6KA1, SCN1B, SCPEP1, SEC61A2, SLC17A5,
SLC68A1, SNIP1, STAG3L4, STX1A, TMEM115, TOLLIP, TSR2, TTC33, TUBA3C, UBE2O, UGGT2, USP27X, VPS33A, WDR19, WDR7, WLS, ZBED1, ZNF250, ZNF276, ZNF574, ZNF639, ZNF668, ZNF675, ZNF696, ZNF747
